Gene list: TMEM60
Species: Homo sapiens
Database: Harmonizome dataset LINCS L1000 CMAP CRISPR Knockout Consensus Signatures
Description: transmembrane protein 60 (NCBI Entrez Gene Database, 85025)
Link: https://ncbi.nlm.nih.gov/gene/85025
Set type: gene perturbation
Association: gene-gene associations by differential expression of gene A following perturbation of gene B
Measurement: gene expression by L1000 assay

Increased expression (249):
SLC38A1, CXCL9, FASN, PHACTR2, MAP7, TIMP3, RNASE1, SDC2, SLC37A4, CREB1, SCGB1D2, CCL19, PTK2, TPSAB1, CBX6, GNA11, TOX3, NFATC3, COMP, FST, SELENOP, WSB1, CILP, SLIT2, NBPF10,
DDAH1, LGR4, VTCN1, CPA3, PCK1, HMGB1, EML3, CP, CCL13, CPE, DBF4, RXRA, TARDBP, PMP22, PRKAR2B, PRKCZ, NEAT1, ELN, SCGB2A2, GUCY1A1, TYMS, ABCD3, KIF5B, ZBTB20, PLIN1,
TMT1A, ARGLU1, ABHD3, ASPN, BTBD3, DAPK1, CLU, WASL, NAA40, IL17RB, INSIG1, RAD21, AGAP1, DCLK1, ADGRF5, FBLN2, THAP12, CCNG2, THY1, PDK3, CDO1, DYNLL1, HMGB2, SPIN1, GOLGA8A,
CCNL2, FBN1, MTCL1, KLF13, CD320, SLCO4A1, CTSK, RPS6KA5, ITGBL1, MMP9, COL4A3, CHN1, STK26, EFNB2, MFHAS1, PNN, ABCA2, NINJ2, DDX39A, SKP2, BRD2, ACKR3, IMPA2, NSMF, DNMT1,
ZWINT, PDPK1, DLG1, DCK, ENPP1, SRSF10, KRAS, RPA3, SCAF4, EIF4G1, NAA15, SPINK2, BRD4, PNISR, CD40, SERPINF1, MCM7, GLUL, CTSZ, SMC4, FBXO3, FEN1, SUZ12, CDH11, CALD1,
CAMKK2, SC5D, MYO5C, STK25, EXPH5, TPD52, ADH1B, CPB1, HELLS, RBL2, PDGFRL, NOTCH2NLA, GPSM2, CUX1, HMGN5, C4BPA, HAUS3, LBR, DACH1, NOTCH1, CTBP1, KRT19, KIF14, HNRNPA0, ANKRD10,
GARS1, DNAJB14, NFIB, ARHGAP29, RNF115, ADARB1, PAXIP1, TENT4A, RBBP8, BLTP1, CSAD, PLEKHF2, ABCG1, AGPAT2, SLBP, ACSL3, GUCY1B1, TUBGCP3, TBL1X, RUFY3, MAEA, DSE, LRBA, CCND1, TMEM259,
ZBTB18, PLCB3, HPRT1, CIT, RCAN2, SCD, GRB14, SKIC2, CREBZF, TRMT11, CROCCP2, DHX15, SUB1, VPS13A, BASP1, ENPP2, PRDX2, GTSE1, CCL18, GOLIM4, PERP, H2AX, FASTKD3, IPO5, CRLF1,
PILRB, ID1, DPT, ANKRD12, SLC29A1, OLFML2B, POLR2D, DHFR, TFAM, FRZB, SREBF1, SIKE1, RECQL, HMGB3, TCF4, CD84, MRPL12, ASPH, CYP26B1, NUSAP1, CKS2, MRPL13, PSD3, USP48, HDHD5,
ANP32E, DMXL2, AKR1C3, IDO1, H2AZ1, ALDH3A2, NUP107, TPBG, MARCHF6, MARK2, TASOR2, CRIM1, THAP9-AS1, CEL, MGAT4B, FNDC3A, CDC45, OTUD3, SEPTIN10, MAOA, SIRT3, DVL1, ZBTB35, GNG11

Decreased expression (250):
LCN2, PDZK1IP1, CXCL8, AQP3, KLK10, ARID4A, MSLN, TSPAN8, MX1, HBB, TNFSF10, LGALS3BP, TNFAIP3, CDKN1A, PHLDA1, TCN1, RGS10, GLOD4, GYPC, PRKCA, DEFB1, LBH, HSPA1A, KLK11, PITX3,
MAL, GUCY2C, IFIT3, MSMB, ALDH3B1, PRAME, CORO1A, NIBAN1, VLDLR, CEMIP, WT1, ISG20, OXTR, RNASET2, IFI16, CXCL5, TRIM16, RELB, S100A8, S100A7, ARHGEF3, KRT13, CREB3L1, C3, ALOX5AP,
TFF1, GREB1, MT1X, IFIT1, RBM34, OPTN, ZFP36L2, MYO1C, CX3CR1, CCL20, ADGRE5, ABLIM1, MMP10, SPRR3, SRPX, IFI27, KLK6, SLC4A4, DES, ATF3, S100A9, MVP, FXYD3, IL2RG, PRUNE2,
MAP4K4, ANXA1, FOSL2, TP53I3, KYNU, SLC18A1, IKBKE, PDE4B, INAVA, ACP3, OAS1, ZMAT3, RALB, S100A10, IL32, COG7, LYPD1, LGALS13, LCP1, IGBP1, TM4SF1, RHCG, S100A12, CTSS, HOMER2,
CCL5, STON1, XPO7, SLPI, SEMA3B, DDX11, WNT5A, UBE2L6, MUC5AC, SERPINB8, TMEM255A, IL1B, CSTA, MME, CARHSP1, TNIP1, PLAUR, ERAP2, TARBP1, NPAS2, PYCARD, RRAD, PI3, MUC5B, DAXX,
SP110, SLC6A14, CXCL1, CD3D, MUC16, ELF3, DNAJB1, ADM, GPRC5A, FABP7, MX2, PSMB9, IER5, STEAP1, PADI2, LRP4, CHST11, SCEL, MT1HL1, CLIC5, KLK8, NSG1, SLC4A1, AKR1B10, TNFRSF10B,
PPP1R15A, BAG3, SFRP1, OLFML3, HERC5, SNCA, CNN1, CAMK2N1, EIF4EBP1, PLAT, CD74, MYRF, ETFB, NCOA4, SERPINB2, SRPX2, SERPINB1, BHLHE41, POLDIP2, MYOF, SERPINB4, DIRAS3, ACAA1, HERC6, PTHLH,
IMPDH2, PSAP, LRRN3, ABCG2, DHRS2, LAGE3, NOLC1, LY6D, EEF1A2, STATH, DLK1, PRKCQ, KLK3, CLTB, DYRK4, SNHG32, BBOX1, HSPA12A, PPBP, ODAM, PSCA, P4HA2, CAST, RSL1D1, CNOT4,
SLC1A5, ATF5, TNNC1, FDXR, BIRC3, LAMP3, OASL, MMP1, ASS1, SCNN1A, NES, PLIN3, ZNF185, MATN2, PODXL, SP100, RPP40, NIPSNAP1, EPHB2, RTP4, BABAM2, MFSD1, LAMC2, ABHD4, ATOX1,
TCEAL2, FXYD5, XBP1, ATP6AP1, EPHA2, GALNT14, ADAT1, S100P, NT5E, ITGA3, COCH, RPL36, MUC4, IGFBP3, FCGBP, DPEP1, SUPV3L1, SERPINB3, BCAT1, ARHGAP6, MYBPC1, MAGED2, ITGA5, CST1, CAPG
